# CPC006 PC3 6H-ym-155-0.31

Organism: Homo sapiens
Source: Enrichr library LINCS L1000 Chem Pert
Set type: genes differentially expressed after treatment with a drug or compound
Resource: https://clue.io/

Up-regulated or higher (133):
- PRDX1 (peroxiredoxin 1)
- ZWINT (ZW10 interacting kinetochore protein)
- HOMER2 (homer scaffold protein 2)
- MPP3 (MAGUK p55 scaffold protein 3)
- PTPRF (protein tyrosine phosphatase receptor type F)
- ARHGAP12 (Rho GTPase activating protein 12)
- TBC1D9 (TBC1 domain family member 9)
- GTF2E2 (general transcription factor IIE subunit 2)
- ECPAS (Ecm29 proteasome adaptor and scaffold)
- TBC1D1 (TBC1 domain family member 1)
- ZNF132 (zinc finger protein 132)
- CCDC59 (coiled-coil domain containing 59)
- CEP72 (centrosomal protein 72)
- HIGD2A (HIG1 hypoxia inducible domain family member 2A)
- ABCF2 (ATP binding cassette subfamily F member 2)
- TAFAZZIN (tafazzin, phospholipid-lysophospholipid transacylase)
- ARID5B (AT-rich interaction domain 5B)
- TG (thyroglobulin)
- YRDC (yrdC N6-threonylcarbamoyltransferase domain containing)
- NR4A3 (nuclear receptor subfamily 4 group A member 3)
- CUL9 (cullin 9)
- CCHCR1 (coiled-coil alpha-helical rod protein 1)
- PRCP (prolylcarboxypeptidase)
- IPO9 (importin 9)
- SPDL1 (spindle apparatus coiled-coil protein 1)
- ACSF2 (acyl-CoA synthetase family member 2)
- DOCK6 (dedicator of cytokinesis 6)
- RAD50 (RAD50 double strand break repair protein)
- ITGA8 (integrin subunit alpha 8)
- IVD (isovaleryl-CoA dehydrogenase)
- ATP6V0A1 (ATPase H+ transporting V0 subunit a1)
- ADAMTS7 (ADAM metallopeptidase with thrombospondin type 1 motif 7)
- CDC14B (cell division cycle 14B)
- HLA-DRA (major histocompatibility complex, class II, DR alpha)
- PLEKHH3 (pleckstrin homology, MyTH4 and FERM domain containing H3)
- TALDO1 (transaldolase 1)
- PRR14 (proline rich 14)
- IKBKB (inhibitor of nuclear factor kappa B kinase subunit beta)
- RNF19A (ring finger protein 19A, RBR E3 ubiquitin protein ligase)
- ATP2B1 (ATPase plasma membrane Ca2+ transporting 1)
- CPD (carboxypeptidase D)
- AMDHD2 (amidohydrolase domain containing 2)
- IL16 (interleukin 16)
- IDH3G (isocitrate dehydrogenase (NAD(+)) 3 non-catalytic subunit gamma)
- PDE3B (phosphodiesterase 3B)
- ARHGAP28 (Rho GTPase activating protein 28)
- LAP3 (leucine aminopeptidase 3)
- DTX2 (deltex E3 ubiquitin ligase 2)
- PPIA (peptidylprolyl isomerase A)
- CACNG4 (calcium voltage-gated channel auxiliary subunit gamma 4)
- ALDH3A1 (aldehyde dehydrogenase 3 family member A1)
- NEMP1 (nuclear envelope integral membrane protein 1)
- HEY1 (hes related family bHLH transcription factor with YRPW motif 1)
- ZSWIM1 (zinc finger SWIM-type containing 1)
- UBE2C (ubiquitin conjugating enzyme E2 C)
- WASHC3 (WASH complex subunit 3)
- AP2S1 (adaptor related protein complex 2 subunit sigma 1)
- JPT2 (Jupiter microtubule associated homolog 2)
- OGFRL1 (opioid growth factor receptor like 1)
- IDH3B (isocitrate dehydrogenase (NAD(+)) 3 non-catalytic subunit beta)
- TAF1A (TATA-box binding protein associated factor, RNA polymerase I subunit A)
- OGT (O-linked N-acetylglucosamine (GlcNAc) transferase)
- AASS (aminoadipate-semialdehyde synthase)
- ABCD3 (ATP binding cassette subfamily D member 3)
- ST8SIA3 (ST8 alpha-N-acetyl-neuraminide alpha-2,8-sialyltransferase 3)
- CD163 (CD163 molecule)
- APOE (apolipoprotein E)
- IFNW1 (interferon omega 1)
- GMFB (glia maturation factor beta)
- PDGFRL (platelet derived growth factor receptor like)
- CCND2 (cyclin D2)
- KCND3 (potassium voltage-gated channel subfamily D member 3)
- CXCR5 (C-X-C motif chemokine receptor 5)
- KCNQ2 (potassium voltage-gated channel subfamily Q member 2)
- EPHX2 (epoxide hydrolase 2)
- ZWILCH (zwilch kinetochore protein)
- PROM1 (prominin 1)
- ZSCAN5A (zinc finger and SCAN domain containing 5A)
- MCTP1 (multiple C2 and transmembrane domain containing 1)
- TAPBPL (TAP binding protein like)
- C11orf71 (chromosome 11 open reading frame 71)
- TMEM106C (transmembrane protein 106C)
- NUDT21 (nudix hydrolase 21)
- CHD8 (chromodomain helicase DNA binding protein 8)
- BAP1 (BRCA1 associated deubiquitinase 1)
- UBQLN2 (ubiquilin 2)
- FAH (fumarylacetoacetate hydrolase)
- CACNG5 (calcium voltage-gated channel auxiliary subunit gamma 5)
- AVEN (apoptosis and caspase activation inhibitor)
- APOOL (apolipoprotein O like)
- NOS2 (nitric oxide synthase 2)
- DNMT1 (DNA methyltransferase 1)
- TANC2 (tetratricopeptide repeat, ankyrin repeat and coiled-coil containing 2)
- TSKU (tsukushi, small leucine rich proteoglycan)
- PAX4 (paired box 4)
- PLCE1 (phospholipase C epsilon 1)
- CAPN10 (calpain 10)
- SYTL2 (synaptotagmin like 2)
- TMEM97 (transmembrane protein 97)
- CALU (calumenin)
- GPR107 (G protein-coupled receptor 107)
- GABRB3 (gamma-aminobutyric acid type A receptor subunit beta3)
- YIF1B (Yip1 interacting factor homolog B, membrane trafficking protein)
- NOX4 (NADPH oxidase 4)
- SMNDC1 (survival motor neuron domain containing 1)
- TM4SF1 (transmembrane 4 L six family member 1)
- ATP5F1D (ATP synthase F1 subunit delta)
- GPR137 (G protein-coupled receptor 137)
- CACNA1I (calcium voltage-gated channel subunit alpha1 I)
- HOXB8 (homeobox B8)
- NABP1 (nucleic acid binding protein 1)
- KAT8 (lysine acetyltransferase 8)
- ATP5MJ (ATP synthase membrane subunit j)
- MTERF3 (mitochondrial transcription termination factor 3)
- UCP3 (uncoupling protein 3)
- KRT5 (keratin 5)
- HUS1 (HUS1 checkpoint clamp component)
- JUN (Jun proto-oncogene, AP-1 transcription factor subunit)
- APMAP (adipocyte plasma membrane associated protein)
- PHKB (phosphorylase kinase regulatory subunit beta)
- ATP11A (ATPase phospholipid transporting 11A)
- CDH6 (cadherin 6)
- ABR (ABR activator of RhoGEF and GTPase)
- CBLL1 (Cbl proto-oncogene like 1)
- UGCG (UDP-glucose ceramide glucosyltransferase)
- HNF4G (hepatocyte nuclear factor 4 gamma)
- KDM4A (lysine demethylase 4A)
- PTPN21 (protein tyrosine phosphatase non-receptor type 21)
- CEP76 (centrosomal protein 76)
- SMYD3 (SET and MYND domain containing 3)
- TRAM2 (translocation associated membrane protein 2)
- GLUL (glutamate-ammonia ligase)
- PPFIBP2 (PPFIB scaffold protein 2)

Down-regulated or lower (78):
ACACB, ADAM28, AGL, AHSA1, AMACR, AMZ2, ANKRD12, APEH, ASB1, ASGR2, ASMT, ATP5PD, ATXN7L1, BFAR, BHLHE40, BIRC2, BNIP3L, CACNB1, CAPNS1, CASP10, CD3G, CD81, CDC42BPA, CDK5RAP3, CENPC,
CENPM, CNIH1, CPNE6, CPS1, CREBBP, CYLD, DAXX, DDX3X, DEPDC5, DHRS2, DNAH9, DNMBP, DPY19L2P2, DYNLL1, EGFR, EML3, EVA1B, FH, FMR1, GAP43, GAPDH, HDLBP, HMG20B, HNRNPH2, HSP90AA1,
KPLCE, LYRM1, MAPKAPK2, MELK, NGRN, NPRL2, NUS1P3, PCM1, PHGDH, PLCB3, PLXNA1, PODXL, RECK, RFX5, RPL18, RUVBL1, SIKE1, SLC38A6, SPINK2, SQSTM1, SRGN, SSTR3, TFDP1, TNFRSF4, ZNF586,
ZNF821, ZNF83, ZNF91
